Ribavirin
Homo sapiens, Enrichr library LINCS L1000 Chem Pert Consensus Sigs

Set type: genes differentially expressed after treatment with a drug or compound
Resource: https://maayanlab.cloud/sigcom-lincs/#/Download

Up-regulated or higher (246):
ABHD10, ACSL1, ACTN1, ACTR2, ADAMTS1, ADD3, ADNP, AIDA, ALCAM, ALDH1A1, AMD1, ANKRD49, AP1M2, APLP2, APOBEC3B, ARHGAP29, ARID5B, ARMCX2, ARPC1A, AZGP1, BPI, BTN3A1, CA12, CA2, CAPN7,
CCNG1, CCT4, CD200, CD38, CD40, CD46, CD9, CDA, CDC20, CDC42EP3, CDC50A, CDK14, CDK19, CEP55, CHI3L1, CIAO3, CILP, CITED2, CKAP4, CKB, CKM, CKMT2, CLEC11A, CNN2, CNOT8,
COMMD10, CRYM, CSF3R, CSGALNACT1, CTSG, CTSZ, CXCL9, CYBB, CYP1B1, DAP, DCK, DCUN1D4, DHRS9, DLD, DLGAP5, DNAJB6, DNM1L, DPYD, EDNRA, ELANE, EMX2, ENC1, ENG, ENPP2, EPN2,
ESD, FABP6, FAM3C, FBP1, FCGR2A, FCGR2C, FHIT, FIS1, FN1, FOCAD, FUCA1, FZD6, GALNT14, GATA2, GATA3, GCA, GLB1L2, GLIPR1, GPRC5A, GPX3, GRHL2, GSDME, GSPT2, GTF3A, GULP1,
HERC6, HIPK2, HK3, HMGB1, HMGN3, HSPA8, HSPB7, IDI1, IFITM1, IFITM2, IFITM3, IGFBP6, IPO13, ITGAE, ITPR1, JCHAIN, JUP, KCNN4, KRT19, KRT7, LAT2, LDOC1, LILRA2, LILRB4, LMO3,
LTA4H, LTF, LXN, LYPD1, LYZ, MAP3K5, MAP7, MB, MED21, MET, MLF1, MLPH, MMP7, MMP9, MN1, MNDA, MPO, MSL1, MSRB2, MUC1, MUC5B, MYB, MYBPC2, MYL2, MYL6B,
MYLK, MYOF, NCF2, NEK2, NME4, NOTCH3, NPY, NREP, NRGN, NRP1, NUAK1, NVL, PAK1, PCLO, PENK, PFKM, PHYH, PLAAT4, PLBD1, PLCB1, PLIN3, PLK2, PLN, PLPP3, PODXL,
POLR2I, POSTN, PPID, PPP1R3C, PRKCA, PRSS8, RAB13, RAB25, RBM3, RBM47, RCAN2, RDH11, RERE, RETREG1, RRP12, S100A12, S100A8, SC5D, SELENOW, SERP1, SET, SINHCAF, SIRPA, SIRT3, SLC1A1,
SLC2A5, SLN, SMCO4, SNAP25, SOD2, SOX11, SPINT2, SPOCK1, SPRY1, STEAP1, STK39, SULF1, SULT1C2, SVIL, TARBP1, TCL1B, TGFB1, TGM2, TIMM9, TIMP1, TLR1, TLR4, TMEM230, TMPRSS2, TMX4,
TNNC1, TNNT1, TOP2A, TPD52L1, TPM4, TPSAB1, TPSB2, TRAPPC3, TRMT5, TSPYL5, TUBA1A, UFM1, UGP2, WFDC2, YME1L1, YWHAE, ZBED5, ZBTB18, ZDHHC11, ZDHHC6, ZNF239

Down-regulated or lower (245):
ABCA8, ABCB1, ABLIM1, ACD, ACKR3, ADGRG6, ADH5, ADIRF, AHNAK2, AKR1C1, ALDH3B2, AMIGO2, ANK2, ANKRD27, ANKS1A, ANXA5, AQP3, ARAP2, AREG, ARHGEF40, ASS1, ATF3, ATP1B3, AUP1, BMP6,
C2CD2, CADM1, CALML3, CAPN6, CCDC86, CCL20, CCN3, CD36, CD83, CD96, CDH2, CDKN2A, CDKN2C, CHD1L, CHN2, CHODL, CLDN1, CLU, COL9A3, COMP, COX5A, CPS1, CRABP2, CREB3L2, CRYBG3,
CSAD, CTSA, CXADR, CXCL14, CXCL2, CYP1A1, CYP26B1, DAAM1, DAXX, DDX3Y, DEFA5, DHRS2, DMD, DNASE1L3, DSP, DUSP22, DUSP5, EIF1AY, EXT1, FABP1, FABP4, FAM13B, FCGBP, FGB, FLG,
FOXD1, FRMD4B, FRZB, FZD10, GAREM1, GCH1, GGCT, GLDC, GMDS, GOLGA8A, GOLGA8H, GPM6B, GPX2, HERPUD1, HMBOX1, HMG20A, HMG20B, HMGCS2, HMOX1, HOMER1, HPGD, IDE, IFI27, IFNAR2, IL6R,
INHBB, IRF7, ITIH5, ITM2A, JPT1, KCTD12, KDSR, KLK10, KLK7, KRT2, KRT20, KRT23, KRT5, LAP3, LGALS4, LHFPL6, LIPG, LPL, LSM5, LYN, LYPD3, MAB21L2, MAGEA12, MAGEA3, MAGEA6,
MAMLD1, MAPK13, MATN2, MBD2, MCOLN1, MCUR1, MED1, MEX3C, MFAP3L, MIA, MICAL3, MINK1, MMP11, MPDU1, MPPED2, MRPS16, MSX1, NAB1, NAV2, NEFM, NOLC1, NR3C1, NRCAM, NRIP3, NUP85,
PAF1, PBLD, PDE8A, PDHX, PEG3, PELI1, PFKFB3, PGAM1, PHACTR2, PIPOX, PIR, PMP22, POGLUT2, PPIF, PPP1R13B, PRSS12, PTCH1, PTDSS1, PTGER4, PTX3, RASIP1, RELN, RGS16, RIOX2, RNF167,
RPS6KA5, RTN2, RUNX3, S100A7, S100B, SCAF4, SCD, SCGB1D2, SCGB2A1, SCGB2A2, SCUBE2, SDC3, SEPHS2, SERPINB2, SERPINB4, SERPINF1, SHOX2, SIK1, SLC20A1, SLC38A1, SLC39A14, SLC43A3, SLCO3A1, SOWAHC, SPIB,
SPP1, SPRR2B, SRPX, ST6GAL1, ST6GALNAC2, STK10, SUPV3L1, SYNM, TAC1, TESK1, TFF3, TGFBR2, TGFBR3, THBS1, TIMM22, TKTL1, TMEM268, TNFRSF10B, TOX3, TPD52, TPP1, TPST2, TRIM29, TRIM44, TSPAN3,
TUBB2A, TYRP1, UBAP2, UCP2, USP6NL, VCAM1, VNN1, VTCN1, WASL, WDR59, WIPI1, WSB1, ZBTB10, ZBTB20, ZBTB35, ZC3HAV1, ZIC1, ZNF395, ZNF586, ZW10
